# trichostatin A-6316

Organism: Homo sapiens
Source: Harmonizome dataset CMAP Signatures of Differentially Expressed Genes for Small Molecules
Set type: small molecule perturbation
Association: gene-small molecule associations by differential expression of gene following small molecule perturbation
Measurement: gene expression by microarray

Increased expression (100):
- CDKN1A (cyclin dependent kinase inhibitor 1A)
- CCN2 (cellular communication network factor 2)
- ST3GAL5 (ST3 beta-galactoside alpha-2,3-sialyltransferase 5)
- PDE4DIP (phosphodiesterase 4D interacting protein)
- LMCD1 (LIM and cysteine rich domains 1)
- PTCH1 (patched 1)
- AGTR1 (angiotensin II receptor type 1)
- MMP1 (matrix metallopeptidase 1)
- DNAJC12 (DnaJ heat shock protein family (Hsp40) member C12)
- NME5 (NME/NM23 family member 5)
- MCTP1 (multiple C2 and transmembrane domain containing 1)
- CDKN2D (cyclin dependent kinase inhibitor 2D)
- TUBB2B (tubulin beta 2B class IIb)
- UGCG (UDP-glucose ceramide glucosyltransferase)
- PKP2 (plakophilin 2)
- CFAP69 (cilia and flagella associated protein 69)
- PTGER4 (prostaglandin E receptor 4)
- H1-10 (H1.10 linker histone)
- RMC1 (regulator of MON1-CCZ1)
- SNAPC1 (small nuclear RNA activating complex polypeptide 1)
- ELF3 (E74 like ETS transcription factor 3)
- CA5B (carbonic anhydrase 5B)
- PLPPR4 (phospholipid phosphatase related 4)
- AQP3 (aquaporin 3 (Gill blood group))
- SLC25A44 (solute carrier family 25 member 44)
- ASMTL (acetylserotonin O-methyltransferase like)
- ARG2 (arginase 2)
- RGCC (regulator of cell cycle)
- C1orf116 (chromosome 1 open reading frame 116)
- HOXA1 (homeobox A1)
- NEAT1 (nuclear paraspeckle assembly transcript 1)
- TRAFD1 (TRAF-type zinc finger domain containing 1)
- DIPK1A (divergent protein kinase domain 1A)
- MERTK (MER proto-oncogene, tyrosine kinase)
- DUSP1 (dual specificity phosphatase 1)
- STON1 (stonin 1)
- IRF6 (interferon regulatory factor 6)
- MAP2K3 (mitogen-activated protein kinase kinase 3)
- GTF2B (general transcription factor IIB)
- MATCAP2 (microtubule associated tyrosine carboxypeptidase 2)
- PCDH9 (protocadherin 9)
- BRINP2 (BMP/retinoic acid inducible neural specific 2)
- GPRC5A (G protein-coupled receptor class C group 5 member A)
- DUSP5 (dual specificity phosphatase 5)
- EFNA3 (ephrin A3)
- SLC30A1 (solute carrier family 30 member 1)
- KCNJ2 (potassium inwardly rectifying channel subfamily J member 2)
- FLRT3 (fibronectin leucine rich transmembrane protein 3)
- PAIP2B (poly(A) binding protein interacting protein 2B)
- NEDD4L (NEDD4 like E3 ubiquitin protein ligase)
- SERPINI1 (serpin family I member 1)
- CITED2 (Cbp/p300 interacting transactivator with ED-rich tail 2)
- GLCE (glucuronic acid epimerase)
- TUFT1 (tuftelin 1)
- NRXN3 (neurexin 3)
- CYP39A1 (cytochrome P450 family 39 subfamily A member 1)
- SH3GL3 (SH3 domain containing GRB2 like 3, endophilin A3)
- ADRB2 (adrenoceptor beta 2)
- PI4K2A (phosphatidylinositol 4-kinase type 2 alpha)
- FABP4 (fatty acid binding protein 4)
- ARHGAP6 (Rho GTPase activating protein 6)
- CXCR4 (C-X-C motif chemokine receptor 4)
- BIRC3 (baculoviral IAP repeat containing 3)
- CTNS (cystinosin, lysosomal cystine transporter)
- MLF1 (myeloid leukemia factor 1)
- STC1 (stanniocalcin 1)
- MAK (male germ cell associated kinase)
- RNF24 (ring finger protein 24)
- CCN1 (cellular communication network factor 1)
- ADM (adrenomedullin)
- DNAJC6 (DnaJ heat shock protein family (Hsp40) member C6)
- RAB11FIP1 (RAB11 family interacting protein 1)
- CDC42EP3 (CDC42 effector protein 3)
- ABCG1 (ATP binding cassette subfamily G member 1)
- GLS (glutaminase)
- KIF5C (kinesin family member 5C)
- AVPI1 (arginine vasopressin induced 1)
- FYN (FYN proto-oncogene, Src family tyrosine kinase)
- TPMT (thiopurine S-methyltransferase)
- TMEM131L (transmembrane 131 like)
- SYNE3 (spectrin repeat containing nuclear envelope family member 3)
- CRISPLD2 (cysteine rich secretory protein LCCL domain containing 2)
- RGS4 (regulator of G protein signaling 4)
- CLDN1 (claudin 1)
- PPL (periplakin)
- SAT1 (spermidine/spermine N1-acetyltransferase 1)
- BAMBI (BMP and activin membrane bound inhibitor)
- TMSB15A (thymosin beta 15A)
- DUSP10 (dual specificity phosphatase 10)
- EPPK1 (epiplakin 1)
- SQLE (squalene epoxidase)
- RAI2 (retinoic acid induced 2)
- CTH (cystathionine gamma-lyase)
- NEDD9 (neural precursor cell expressed, developmentally down-regulated 9)
- GABARAPL1 (GABA type A receptor associated protein like 1)
- PRKAR2B (protein kinase cAMP-dependent type II regulatory subunit beta)
- CCNA1 (cyclin A1)
- SYT1 (synaptotagmin 1)
- RGL1 (ral guanine nucleotide dissociation stimulator like 1)
- NBEA (neurobeachin)

Decreased expression (100):
NR2C2, QTRT1, PPRC1, LPAR1, SERPINH1, BCL7A, TRIM16, TGFB1I1, SIM2, MYD88, MAP3K6, RCBTB2, ZNF165, DENND4B, USP21, HIVEP2, HIRIP3, HARS2, NLRX1, CASD1, AP5S1, UBXN8, ZC3H4, KAT6B, E2F8,
KBTBD4, FOSL1, CUL1, LIF, NR1H2, MEPCE, TMEM11, PLPP3, EOGT, RIN2, LUC7L2, MCM9, DEPDC1, MACROH2A2, TRIB3, MTPAP, LMNB1, RASSF1, NME6, SCAF8, BCAR3, ZNF787, IL7R, E4F1, ADNP,
SETBP1, COQ4, DNAJC7, KMT5B, LINC00339, HMGA2, SLC29A3, CCDC59, PALMD, COA7, FOXA1, SFMBT1, PPAN, MSL1, COIL, INPP5E, TNFRSF12A, RGS19, PLK1, INHBB, STXBP3, VEGFC, GBX2, HAS2, HMGXB4,
KEAP1, SLC14A1, LRRC41, MALL, WDR74, ZBED1, CLCF1, METTL1, MCRS1, ARMC6, STAG1, PHF11, SRSF4, SUV39H1, PCNT, ACTMAP, TMEM268, ATF1, PLEKHA2, FST, PARP4, PDK1, FJX1, NRIP1, POGK
